Organism: Mus musculus (genes given as human orthologs)
Source: Harmonizome dataset RummaGEO Gene Perturbation Signatures
Set type: gene perturbation
Association: gene-gene perturbation associations by differential expression of genes across RNA-seq samples from NCBI GEO
Measurement: gene expression by RNA-seq

Increased expression (1208):
AUH, RXRA, DMXL1, ATG10, RPF2, GRSF1, CTSZ, PLA2G7, PIGX, CYP4V2, MRC1, SIGLEC1, TLE4, GMFG, PPAT, OIT3, ST7, MAB21L3, RRAS2, HLA-DMA, CD83, PRDX5, APOOL, PPM1N, RHOA,
MEFV, KMT5A, TMEFF1, FLRT2, DUSP28, INSIG1, MTHFD2, CD274, IRF2, SLC26A1, SP100, CD244, IFI30, LYN, WDSUB1, MAPKAPK3, CLYBL, IRF4, RCN2, HTR2A, PALD1, MAGT1, TNFSF10, HMMR, SKIL,
HCAR2, RTP4, SNRPD3, FCGR1A, DDHD1, STIP1, TINAGL1, LCP2, PRNP, FCHSD2, PPID, GARS1, NR1H3, IL27RA, XBP1, PIK3R6, ATP5PB, LMAN1, SDCCAG8, NIT2, TSPAN5, HYOU1, ESD, VPS54, TPM3,
CYRIA, PNPT1, EPRS1, ANAPC5, TBK1, PCDH7, CISD2, RP2, IL21R, ZEB1, ATP5ME, RAB10, TBC1D16, RGL1, NUDCD2, UBA7, ADAR, PSME2, ITPR2, NOP56, IFNAR2, CTSO, NUPR1, TGS1, ERG28,
KSR2, SUMO3, MICAL2, NDUFA5, ADAM10, GATM, PARP12, ITGA1, RAB3IL1, PHOSPHO2, ABHD17C, AIF1, NRBF2, TMX2, LEPROT, CSRNP1, ADAM9, RAB11FIP4, UGCG, ARHGDIB, USP25, ST8SIA1, DCP2, ATP6V0A1, DDX24,
FH, SNRPA1, PSMB9, NDUFAF4, CEBPG, ATG5, AGTRAP, POMP, SLPI, PLA2G15, NDUFC2, IGF2BP1, MYL12B, SNX3, EIF4E, IL13RA1, RAB5IF, PDIA4, RTCB, TMED2, PFN1, TMEM176A, POSTN, IL2RG, PREPL,
SUMO2, TOR1AIP2, SLC39A12, C6orf62, SPRED1, TLR8, CASP7, ZBTB5, MAPK9, TTC9C, AIDA, APMAP, TMEM50A, ATG4A, SLC49A3, FUCA2, RWDD1, ETV5, UBL3, TMEM26, VDAC1, UBE2L6, TOP1, TFRC, RRP8,
LRRC27, MICOS10, BMI1, NMI, RPE, ISG15, MMD, MAN2A1, ATP5F1B, HNRNPLL, CR1L, MTX2, DNAJB11, PRPS1, RFT1, ALDH1L1, CD47, TRIM21, SLCO3A1, IFT57, AIFM2, PDIA6, TIPE3, GCK, TENT5C,
SLC35B1, VASP, HSD17B12, ZC3H12A, UBE2N, ZCCHC2, LACC1, CYCS, YWHAE, FDFT1, EDNRB, CD84, ISOC1, SELENOS, CBX5, MACROH2A1, PHYHD1, HP, PPA2, PRRG1, NABP1, IL18BP, STARD13, AOAH, PSME1,
GPR84, CXCL16, DNAJB6, ATAD1, USB1, CLTA, GNG12, CCDC86, NDUFS3, RNASEH2B, ITGAM, PPA1, DOCK4, ANKFY1, DAXX, TFEC, TNFAIP3, SLC31A2, COA5, FABP7, ELF4, PFKFB4, INTS10, SRGAP2, SLA,
COLGALT1, ZNF263, NFIL3, CTSC, OAS3, PRPS2, PTGES3, STXBP3, CLEC4E, ADO, MARCO, MCUR1, PLEK, BUD31, NLRP1, EIF2S2, GPR85, ACOD1, LAD1, SOAT2, LRRC32, PLA2G4A, SLC7A2, SELENOT, MSN,
RAP1GDS1, SPCS2, H3-3B, CD74, RPN2, RAB21, PSMA2, MMP13, BIRC2, ARPC5, CGGBP1, PRR15, HMGB1, CAPZA2, LY86, MMP14, MKI67, WARS1, CFLAR, ATP6AP2, PDE4B, MIA2, NDUFS4, RAPGEF2, HCLS1,
HTRA1, ATP2A2, SOD2, GHITM, CHID1, MARCKS, RBP4, TXN, CRIPTO, PSMA5, CREB5, ARF3, RANBP1, C6orf89, TLR3, USP12, APOBEC3H, CEACAM19, SPPL2A, TUBB, IFNGR2, LGALS9, ANP32E, SOD3, JPT2,
SLAMF9, SECISBP2L, FILIP1L, ASB13, HSPD1, PBXIP1, AXL, PTGES, ATP5MJ, PARP9, KDM7A, CLCN5, TNF, MMP9, RAB14, FKBP15, IFRD1, GART, ODC1, FAS, IDH3A, RHBDD1, EMC7, LAMTOR5, NEK6,
PTTG1, ARMC1, TMED10, ATP5F1C, CYBB, CP, ECHS1, GANAB, CACYBP, FKBP5, SAMD9L, HS2ST1, MLKL, LGALS3BP, ATP5MK, CYC1, ACTN1, SOCS2, STXBP1, CSF1, HDGF, CCNJ, CSF3R, AKR1E2, BCAR3,
CSDE1, DENND1B, C1QA, CCDC88A, BLOC1S6, PARP11, C9orf72, RNF180, AP2M1, TBC1D9, MRPL47, MS4A8, CLEC5A, RASSF4, MTM1, ADGRE1, IGFBP5, TLR1, ID3, PPARGC1B, MILR1, HSPH1, TUBA1B, CHD9, CNIH4,
ATF4, NFKB1, ME1, TBXAS1, ORAI2, CALR, SLC25A5, ABLIM1, CEBPA, KGD4, CHCHD3, PEG10, TM9SF2, SQLE, ATF5, SSBP1, SMIM10L1, TNC, PGAP2, MGST1, SLC11A2, RIGI, TIPARP, RPRD1A, TMEM68,
CSF2RB, MR1, RDH14, PTGER2, UVRAG, FLOT1, TARS1, PDK3, DHCR24, PDZD11, THYN1, SLAMF8, ARL5A, ACSL1, PRDX2, SAV1, RARS1, DNM1L, ITGB1, RBL1, TMBIM6, CS, OCIAD1, APP, PSMA4,
CMTR1, IFNAR1, ODAD4, GNB4, ITSN1, SLC2A6, NLRP3, TAGLN2, HVCN1, P4HA1, RFC5, PRCP, MACIR, PITPNA, ABTB3, MRPL42, ALDH18A1, TRAPPC14, OGFR, LRRC59, TEX9, HMGN1, CSNK1A1, TMA16, ETFA,
PAPSS2, PTPRE, MTARC2, RNASET2, HSPA8, TNFRSF8, CFB, AWAT2, MAFB, TCF7L2, RMDN3, DIAPH2, RNF130, KLHL5, COXFA4, CD302, KARS1, RAB5C, ATP5F1A, M6PR, FLT1, HMGCS1, TRIB1, HSPA5, PIM1,
PIP4K2B, BTBD19, CYSLTR1, JADE1, MYRF, LY9, PSD, NOS2, NFKBIE, FAM114A1, NDUFV2, FDPS, NSDHL, GPR68, HAT1, PSMB8, WDR41, SDHA, SFT2D2, ABCD2, ETV6, CPOX, PSMB7, CLPTM1L, SCFD1,
ORMDL2, PEX5L, ZBTB1, TENT2, ARG2, TICAM2, FAM241A, CST7, ANKRD40, VCP, ATP5PO, LRRC8C, KCTD12, ERLEC1, PSRC1, FRMD4B, CLDND1, DENND11, AHR, TM2D2, MOCS2, C18orf32, SSR2, SRC, PA2G4,
LY6E, SCIMP, USP14, MAML2, MSMO1, PHYH, PTGR3, WDFY2, COL6A5, SLC30A4, HPSE, IFIH1, ASAH2, LRRC8B, MAT2A, MX1, SOWAHC, PCYOX1, C9orf43, AK2, ALAS1, GLIPR2, FGR, TMEM123, YARS1,
CHMP4B, NFKBIA, RARS2, ANXA3, NRG1, AQP9, SAP30, PTP4A2, SLC17A5, EPSTI1, TMEM176B, MVD, AK4, FPR2, SYT7, SGK3, ZFP36L1, ZNF609, TLR4, PLXDC2, CD63, ACP2, QDPR, NCK1, TREML2,
IL12RB1, PTPMT1, RTN4IP1, SLC48A1, IPMK, GNA15, MTPN, PARP8, MLLT6, ACSL5, GALNT1, FYN, NOD1, FTH1, SH3GLB1, PKP2, JAK2, P4HB, TRPM2, CREG1, TENT5A, EIF2AK2, HSD17B7, AGRN, MRPL13,
TBC1D13, PSMA6, SLC7A1, MRGPRG, PRPF38B, PSMC5, AP4S1, SEH1L, IKZF1, ZC3H12C, CD72, ABCC5, CHP1, HMGN2, TAPBPL, LAP3, ZMYND15, VDAC2, TAPBP, HMGCR, FLRT3, CALHM6, RNF213, SLC13A3, LAPTM4A,
SSR1, INPP5A, CTNNB1, TRIP4, EED, COMMD10, HK2, ITGAX, HELZ2, IDNK, PMEPA1, SLAMF7, TMTC4, PIGK, SLC7A11, IGF1, PCGF5, BATF3, IL10RB, TCEA1, TNFRSF14, PLEKHF1, FUBP1, ICAM1, CEPT1,
IARS1, AHRR, DEK, OLR1, ISG20, CCL17, UQCRB, FN1, FMN1, ATP6V1G1, CIITA, DTX3L, OSTN, IDI1, BBIP1, TBCA, DCK, CCT6A, SERP1, OLFM1, ASAP1, FAM20C, TMBIM4, SDF2L1, C5orf15,
TMEM268, EHD4, NT5C3A, COX7B, NAA25, ZMPSTE24, VHL, F10, EVL, TIMP1, REL, TRAF5, DDOST, RSAD2, KHDRBS1, MS4A14, ATP5MC3, PLEKHG1, DHCR7, SDC4, GSAP, AGPAT5, RIC1, OXCT1, LSS,
SPOP, COPZ1, CDC42EP2, F7, ACP3, ERRFI1, USP18, GCH1, ANXA4, CISH, MOV10, INTS9, PAG1, EZR, ASAH1, IRF1, UBE2Q2, PRELID3B, GDA, PSTPIP2, IRF2BP2, NDUFB1, MSR1, TGFBI, CCL2,
PTGS2, FXYD1, RAB32, POP4, ARRDC4, CALM1, MYC, SELENOF, TOR1AIP1, PTGS1, RIOK3, HTRA4, B2M, TAGAP, DNAAF3, SUSD6, ITPR1, PRKCD, E2F5, NARS1, ABR, APPL1, DKC1, NAMPT, CHEK2,
NPC2, NLRC5, TAP2, PCBP2, ACSS2, EEF1E1, IGF2BP2, ZNF703, P2RY14, FAM20B, GNB1, IFI35, ADAM17, RPIA, IL36R, WDR12, SLC15A3, METTL27, PLEKHA3, PARVG, CALU, TNFAIP8, RAB20, LPXN, PIGN,
SDHD, TMEM97, PHGDH, PLAAT3, NDUFB9, CCT3, SLC8A1, MITF, PRPF31, CARS1, CRELD2, PPP3R1, MS4A4A, GPR65, IFI27L2, ITGB8, ARL5C, WTAP, LST1, TREX1, TBC1D8, BCL2, TARM1, IRAG2, NUP62,
MARCHF1, RBMS3, CD40, GABPB1, STAT1, PDCD1LG2, STT3B, CISD1, CCNG1, SHB, BAG1, CCT8, HHAT, ATP1B3, CREG2, GGTA1, CD38, COXFA4L3, SNX10, DUSP4, ATP2C1, HNRNPF, MAPKAPK2, ALDH1B1, ASS1,
GPR132, IKBKE, SUMF1, MAFF, ZNFX1, COX7A2, SMG5, CDC42, IKZF2, ARHGAP12, AARS1, EML4, KCNAB1, HGSNAT, TNIP3, RNF114, HSP90AB1, CLEC7A, HSPA9, ARL15, NAAA, TNFSF15, NECAP1, FYB1, CLINT1,
LPCAT1, IRF9, HSPE1, CD52, P2RX4, DHX58, SPATA13, CIAO2A, SCPEP1, RNF19B, PNP, CCZ1, KLF4, DRAM1, CTDNEP1, CSF1R, ATP6V1E1, TOMM70, TMEM67, THEMIS2, ELOVL5, ARHGEF3, RNPEP, LAMP2, TIFA,
MOB3B, SRI, HSD17B4, DGLUCY, CYP51A1, PON3, ARHGAP4, CGAS, IL15RA, FNDC3A, FABP3, SOCS1, PTPRJ, FNDC7, RPN1, SLC12A4, CTSH, PPP1R15B, PTPN6, NDC1, ANP32B, TANC2, PTK2, ADIPOQ, EGR2,
TENT4A, HERC6, TMEM126B, RBBP8, ITFG1, SMPDL3A, MAX, TLR2, RIPK2, PILRA, IFIT2, PTGIR, RHBDF2, RCN1, TUBA1C, ATP6V0D2, HMBOX1, TMEM59, MANF, TIFAB, GPHN, MESD, PPP1R21, MCEMP1, NAA20,
DCSTAMP, ATIC, ACAT1, STT3A, HLA-DQA1, SMPDL3B, EXOC3, RNF149, PSMB10, CA13, RCSD1, LARP1, OSGEP, CHCHD1, ENPP4, PDIA3, CMKLR1, GSTO1, ELL2, CD1D, STAT2, SLC3A2, GBA1, CWC15, GCA,
PRDX1, SEPTIN11, TMEM33, RPS27L, DCBLD2, PSMA1, BST2, ADHFE1, C19orf12, PAK1, NFKB2, VMP1, MON1B, MITD1, KPNA4, ETV3, LOX, TOR3A, CMPK2, GNS, HEATR3, DSE, CD86, USP1, MYOF,
LRP11, TSLIG3B, RRS1, TTC27, RTN3, ERP44, UQCRC2, GCLM, NADK, TMEM229B, GLRX, ATRNL1, HSD17B10, FGD6, SUCLG1, MRPL16, EHD1, VCAM1, IGSF6, CHCHD10, MCF2L, CLIC5, CANX, RASGRP1, ENDOD1,
PTMA, MANEA, CHORDC1, RAB19, CCL22, COX5A, HSP90B1, CCL5, FGL2, HIBADH, BATF2, FBXO33, ZDHHC21, N4BP1, ZDHHC24, PSMA3, GSPT1, SGK1, BLTP3A, BOLA3, GTF2I, PCYOX1L, CD320, INKA2, CLN5,
NDUFA10, KYNU, DUT, KLHL33, PLK3, PSMA7, GPC1, TLR6, NUDT5, SAMHD1, PELI1, PTPN2, SPINT1, TMEM144, RBM43, COX5B, NRP2, TAP1, POLR2G, PARP14, ZUP1, LDLRAD3, SLC7A8, NUDT19, CYSLTR2,
PDHA1, RCBTB1, HFE, CEP15, LBH, SLC4A7, LRPAP1, PAOX, PLEKHF2, CD164, BHLHE40, CDKN1A, MB21D2, CCNH, PRDX3, PSMD10, FOXJ3, FOSL2, MS4A7, ASCC3, ADAP2, ITGAL, CLCN7, APEX1, CASP6,
ASNS, P2RX5, ALG8, TBATA, G3BP1, NUB1, RYR1, HCCS, AKIRIN1, ABTB2, SLC66A3, SMAP2, IER3, NUDT9, ATP5PF, DLAT, ARL1, BPNT1, FADS3, SND1, KCND3, PTGER4, CERS6, TMEM50B, AGA,
MARCKSL1, HCK, CTSS, SPP1, NUDT2, SDHB, RHEB, CLIC4, RHOQ, TGM2, AFF1, RALGDS, REEP3, TMEM178A, DNAJC10, RHOH, TMEM179B, UBE2F, RIOX2, MAN1A1, PICALM, DAB2, LY75, CAB39L, CAMK2A,
SNU13, CRYZL1, STING1, EIF2B3, ENPP2, DNAJC3, NAPEPLD, XAF1, HLA-DOA, IRF7, INIP, SH3KBP1, AZIN2, VAPA, CA2, SNN, SQOR, INTS12, IL7, LPCAT2, ID2, SKP1, DNAJA1, SEMA4A, MRPS28,
GOLIM4, P2RY6, PTPRO, TNFRSF1B, HSPA4, MRPS22, AGPAT3, CYB5B, INSL6, SLC31A1, ACO2, MAPK14, EIF5A, SOCS3, MOB1B, RAB12, ERAP1, LMO4, MRPL45, CD44, SLIRP, CETN2, RBPJ, IL13RA2, TIMM29,
ELOVL1, GSDMD, IBTK, LMAN2, ABRACL, DENND3, ACP5, C10orf143

Set: GSE147943_7_v_3_cited2_mouse
cited2 ko control strain c57bl/6 bmdms age postnatal week 10 vs cited2 ko il4 strain c57bl/6 bmdms age postnatal week 10 (RummaGEO, )
Study: GSE147943
Link: https://rummageo.com/term-search?q=GSE147943
